Organism: Homo sapiens
Source: Enrichr library Gene Perturbations from GEO
Set type: genes differentially expressed after knockdown, knockout, mutation or overexpression of the named gene
Resource: http://www.ncbi.nlm.nih.gov/geo/

Up-regulated or higher (241):
ABCA6, ABHD3, ACP2, ACP5, ADA2, AHCY, AIF1, AKR1A1, AKR1B1, ALDH1A1, ALDH2, ALDH9A1, ANXA4, AP2A2, APMAP, BLVRB, BNIP3L, C1QA, C1QB, C2, C3AR1, CAPG, CAPN2, CCL13, CCL14,
CCL18, CCL2, CCL23, CCL24, CCL8, CD14, CD163, CD180, CD209, CD302, CD4, CD59, CD74, CDIPT, CFD, CISH, CLEC10A, CLEC2B, CLEC4A, CLEC7A, CLIC2, CNBP, COLEC12, CPVL, CREG1,
CSF1R, CST3, CTSA, CTSB, CTSC, CTSK, CTSS, CUTA, CXCL1, CXCL2, CXCL8, CXCL9, CYAT1, DNASE1L3, DNASE2, DOCK2, DOCK4, DPYSL2, DSE, EEF1A1P9, EIF3D, EIF4A2, EMP3, ENPP2, EPHX1,
F13A1, FADS1, FAU, FCER1G, FCER2, FCGR2A, FCGR2B, FCGR2C, FCGR3A, FCGRT, FOLR2, FTH1, FTH1P5, FTL, FUCA1, FZD2, GABARAP, GLRX, GLUL, GNPDA1, GPNMB, GRN, GSAP, HCK, HEBP1,
HIF1A, HLA-DMA, HLA-DMB, HLA-DPA1, HLA-DPB1, HLA-DQA1, HLA-DQB1, HLA-DRA, HLA-DRB1, HLA-DRB5, HMOX1, HPS5, HS3ST2, HSPA1A, HSPA6, HUWE1, ID3, IER3, IFI16, IFITM3, IGHG1, IGK, IGLC7, IL17RB, IL3RA,
ISCU, ITM2B, KCTD12, KDM5D, LAIR1, LAMP1, LAPTM4A, LGALS3, LGMN, LILRB2, LOC100133583, LOC100510692, LY96, MACROH2A1, MAF, MAFB, MARCKS, MARCO, MFSD1, MIR1244-3, MKNK1, MMP9, MORF4L1, MPP1, MRC1,
MS4A4A, MS4A6A, MSN, NAGK, NBPF10, NBPF15, NCF1, NCOA4, NDRG1, NDUFA1, NDUFV2, NECAP2, NFKBIA, NPC2, NPL, P2RY13, PCBP1, PDGFC, PDIA6, PILRA, PLA2G7, PLAU, PLBD1, PLD3, PMP22,
PRDX1, PSAP, QPCT, RAP2B, RBMS1, RGL1, RHOG, RNASE1, RNASE6, RNASET2, RNF13, RNF130, RNF19B, RPL13AP6, RPL15, RPL19, RPL24, RPL26, RPL27A, RPL30, RPL36A, RPL5, RPL6, RPL9, RPLP1,
RPS12, RPS15A, RPS16, RPS25, RPS27A, RPS4Y1, RPS9, S100A10, S100A4, SAT1, SEC61B, SELENOP, SELPLG, SEMA4A, SGPL1, SIGLEC1, SLC25A6, SLC46A3, SLCO2B1, SNX2, STAB1, TBXAS1, TGFBI, TIMP1, TKT,
TMEM123, TMEM147, TMEM176A, TMEM176B, TNFAIP2, TNFRSF1A, TNFSF12-TNFSF13, TNFSF13, TNS3, TOMM7, TPP1, TPT1, TSPAN4, UGP2, ZDHHC7, ZNF638

Down-regulated or lower (359):
A2M, ACOT7, ACTG1, ACTN1, ACTR2, ACTR3, ADAM12, AKAP12, AKIRIN1, ALCAM, ALDH1A2, ALDOA, ALOX5AP, AMPD2, ANXA11, ANXA2, ANXA5, AP2S1, APLP2, APOC1, APOC2, APOE, AQP9, ARF1, ARL6IP5,
ARPC1B, ARPC2, ATF3, ATP1A1, ATP1B1, ATP5F1B, ATP5MF, ATP6AP1, ATP6AP2, ATP6V0B, ATP6V0D1, ATP6V1E1, ATP6V1F, ATP6V1G1, ATP6V1H, ATXN1, BCAP31, BCL6, BID, BLTP2, BTG1, C1orf115, C1orf54, CA2, CALM2,
CAMK1, CAP1, CAPNS1, CAT, CBR3, CCL17, CCL22, CCL3, CCNH, CD1A, CD1B, CD1C, CD1E, CD36, CD44, CD52, CD53, CD63, CD69, CD81, CD83, CD86, CD9, CDK2AP1, CDKN1A,
CEBPA, CEBPB, CHI3L1, CORO1C, COTL1, COX6A1, COX7A2, CRABP2, CSK, CSTB, CTNNAL1, CTSD, CTSL, CXCR4, CYCS, DAPK1, DBI, DCSTAMP, DHRS11, EEF1G, EIF1, EIF4A1, EIF4A3, EIF6, EMC3,
ENO1, EVL, FABP4, FABP5, FAM13B, FAR2, FBP1, FBXO9, FCER1A, FKBP1A, FLNA, FOS, FXYD5, G6PD, GABARAPL2, GALNS, GALNT12, GAPDH, GARS1, GDI2, GHITM, GM2A, GNAS, GNB1, GOLGA8B,
GPX1, GPX3, GSN, GSTK1, GSTO1, GSTT1, GUCA1A, GUSB, H2BC12, H2BC12L, H3P6, HADHA, HADHB, HERPUD1, HIGD1A, HLA-A, HLA-B, HLA-C, HLA-F, HLA-G, HLA-J, HMGN3, HNRNPA2B1, HNRNPAB, HOMER2,
HPCAL1, HSD11B1, HSP90AA1, HSP90AB1, HSPA8, HSPD1, IARS1, ID2, IER2, IFNGR1, IFNGR2, IGF2R, IGFLR1, IGSF6, IL1RN, IL2RG, ITGAE, ITGAM, ITGB2, JPT1, JTB, KIAA0930, KTN1, LAMP3, LAP3,
LAPTM5, LASP1, LCP1, LDHA, LGALS1, LGALS9, LIMA1, LIMS1, LIPA, LITAF, LOC100505584, LONP1, LPL, LRP10, LSP1, LY75, LYZ, M6PR, MAFF, MAL, MAN1A1, MAN2A1, MAPK1, MAPRE1, MDH1,
MFSD12, MGAT1, MGLL, MMD, MMP12, MOSPD1, MREG, MSRB1, MT1E, MT1F, MT1G, MT1H, MT1HL1, MT1X, MT2A, MYDGF, MYH9, MYL12B, MYL6, MYOF, NCAPH, NDUFS5, NFIL3, NOMO2, NOP10,
NR4A3, NSF, P4HB, PABPC1, PACSIN2, PALLD, PCM1, PECAM1, PEPD, PFKP, PFN1, PGAM1, PGAP6, PGD, PI4KAP1, PICALM, PKM, PLAUR, PLEK, PLEKHA5, PLIN2, PLPP3, PPARG, PPIA, PPP1CA,
PPT1, PRKAR1A, PRPS1, PSMA1, PSMB3, PSMB5, PSTPIP2, PTGS1, PTMAP5, PTPN7, PTPRO, QSOX1, RAB33A, RAB5IF, RAC2, RAMP1, RAP1A, RASGRP3, REEP5, RFTN1, RHOA, RLIM, RNPEP, ROGDI, RPL18AP3,
RPL29, RPL3, RPL34, RPN2, RPS13, RPS15, RPS17, RPS29, RPS5, RPS6KA1, RRAGD, RTN4, S100A11, SASH3, SDC2, SELENOT, SGK1, SH3BGRL, SH3BGRL3, SIDT2, SLA, SLC15A3, SLC27A3, SLC30A1, SLC3A2,
SLC7A8, SMCO4, SNX3, SOAT1, SPARC, SPINT1, SPINT2, SPP1, SQOR, SRGN, ST13, STARD7, STAT6, STIP1, STK24, SYNGR2, TAF10, TBC1D8, TCIRG1, TFRC, TGM2, TIGAR, TIMP2, TIMP3, TMA7,
TMBIM6, TMSB10, TNFRSF11A, TNIP1, TOB1, TPM4, TREM2, TRPV2, TUBA1A, TUBA1B, TUBA1C, TUBB, TUBB3, TUBB4B, TUBB6, TXNRD1, TYROBP, UBB, UBE2V1, UCP2, UQCR11, UQCRC1, UQCRFS1, VAPA, VIM,
WARS1, WDR1, WFS1, YBX1, YWHAQ, YWHAZ, ZNF207, ZNF706, ZYX

Set: TYROBP KD human GSE3624 sample 2470
Study: GSE3624
